Organism: Homo sapiens
Source: Harmonizome dataset LINCS L1000 CMAP Signatures of Differentially Expressed Genes for Small Molecules
Set type: small molecule perturbation
Association: gene-small molecule associations by differential expression of gene following small molecule perturbation
Measurement: gene expression by L1000 assay

Increased expression (12):
1060P11.3, ALCAM, ASS1, ATG3, BLTP2, CST3, ESR1, H2BC8, PAN2, PI3, PRR7, TFF1

Decreased expression (46):
ABCA8 ADH1B AHR APOD APPBP2 ATF1 AZIN1 BICC1 BTG3 C3 C7 CASD1 CFD CPM DPYSL2 EFEMP1 EIF1AX FABP4 FGG FHL1 FLRT2 G3BP1 GGH GJA1 GNG11
HACD2 IGFBP7 KLF5 LUM MAN1A1 MATN2 MBP NRIP1 PEG10 PIK3R1 POLR2K PRNP RECK SGCE SGK1 SH3BGRL SLC38A1 SPTSSA TGFBR3 THBS1 WWTR1

Set: BRD-K34415467_Trimethobenzamide hydrochloride_MCF7_6.0_h_10.0_um
